Organism: Homo sapiens
Source: Harmonizome dataset LINCS L1000 CMAP Chemical Perturbation Consensus Signatures
Set type: small molecule perturbation
Association: gene-small molecule associations by differential expression of gene following small molecule perturbation
Measurement: gene expression by L1000 assay

Increased expression (282):
ARF5, MMP12, SMARCD2, MTF2, CBFA2T3, CASP5, MAZ, SFMBT1, TTLL3, KIF5C, ATOH1, IQCE, ZFYVE9, TUBA1A, ZBTB48, CFAP410, CLCA1, SNAPC2, PIP5K1A, AAGAB, ABHD11, TEX264, TSNAXIP1, NADK, PPP1R7,
WIPI2, CHMP4A, MZT2A, ACADS, RPS6, SERTAD3, NELL2, REG1B, ATP6V0D1, DTYMK, ZSCAN2, TPSG1, KLF4, PDCD6, SPAG11B, EEF1A2, PCSK1N, EIF4A1, MAFB, OLFM1, LYRM9, STK25, DNPEP, ZNF768, CEBPA,
PLCH2, PPP4C, C5AR1, FAM53B, WHRN, KAT8, ZSCAN5A, MCOLN3, OCEL1, SPI1, PRKAR2B, DGAT1, ABHD8, TNFRSF11A, PARP16, KIF22, ADTRP, HCK, CLDN4, NEURL1, TSSC4, RNPEPL1, P2RX2, MARCHF2, EMC9,
PLGRKT, CYB561D2, THAP7, GPX4, EPHA1, RAB8A, ZNHIT1, TCIRG1, WNT4, FKBP1B, ANKZF1, CSF1R, TYROBP, NUDT18, ITPKA, ATG4B, PRAF2, CAMK1, LSM4, MAX, PARD6A, SCGN, HOXD9, BCL7A, ZNF419,
ATF5, ZHX2, SMPD2, CDK16, AHSP, THAP3, CEBPG, SBF1, ARMC9, BRD9, WDR70, CAPN10, PPP2R2D, IFT56, GALT, SYK, SPACA9, SLC6A8, DMTN, KDELR1, FGF18, RNF186, VPREB3, EN2, REG1A,
ZNF606, CASZ1, TLE5, SPINK4, CDHR2, UBXN6, VSIG10, RAPSN, CXCL3, RENBP, PRR14, RFX2, TRAPPC14, RNF187, PDE9A, HBQ1, PIERCE1, RHOB, PPDPF, PGLS, LRRC23, YBX2, IGSF1, TWF2, RNF41,
SEMA4G, TMEM187, ERI3, PYY, CHP2, WNT5A, SUSD4, DVL2, CHST5, GTF2H4, VEGFB, TCL1A, CD44, HMGCL, R3HDM2, CHD8, ALAS2, EIF3G, LRCH4, LMX1B, BIRC5, SYMPK, PDIA3, LYZ, RNF115,
NFE2, ANKEF1, TUBA8, H1-10, BOLA1, CRAT, TM7SF2, CAMK1D, BEST2, SLC25A11, NFKBIA, BLTP2, CNNM4, GID8, ERF, CHST12, ILKAP, SFXN3, ZMYND10, ERAL1, SEPHS2, TMEM106C, RPS27A, FBXL15, BTNL3,
CBY1, WDR25, SNN, RIBC2, FZR1, TYMP, PTEN, IL10RB, ARHGAP4, ZBTB24, RASGRP2, LIPE, BAZ2A, CLGN, TRAF4, USP20, PCBP3, TJP3, DNAAF5, ANXA13, ASIP, RHOC, NDUFB11, ATP5MF, PPIP5K1,
CNPPD1, CDC34, CIRBP, MISP, MYBL2, SLC25A20, GLB1, IDUA, UROS, CCR6, SRD5A1, MREG, KCNK7, LMBR1L, VRK3, TNFRSF14, CLDN3, RPS15A, SLC25A1, PDE6D, SYT1, NSMF, PMAIP1, RAD51B, SURF1,
ZNF185, TFPT, PFKL, SCNN1D, RPL22, MUC4, SNPH, IRF3, ARRB2, MARCKSL1, PSAP, ADORA1, RALA, CLDN9, TMEM151B, CDS1, GDPD3, FBXO40, STX4, INTS11, UCKL1, DYRK1B, SPHK1, THAP4, SLC67A1-AS,
DGKQ, MKS1, EPB42, MAPKBP1, DNAAF1, GEMIN8, EGLN3

Decreased expression (317):
GADD45A, AFM, CRHBP, MS4A2, GPR75, GOT2, DDX1, MOG, LGMN, SHBG, KTN1, APOF, GYS2, TPM1, NRG1, IMPG1, LPAR2, SCGB1D1, RPN2, NIN, LECT2, SPP2, SLC16A2, DST, MAN2A1,
KIF26B, SLC22A1, EIF3E, SLC10A1, ZNF81, MAML3, PTPN11, CHRDL1, DHFR, KNL1, SERPINB10, COX7C, DPYS, CMA1, LRAT, NME1, ALDH8A1, BHMT, DDX5, CYP2A6, ITGA9, CYSLTR1, RAP1A, NABP1, MYO9A,
GLS2, CSDE1, EPRS1, SRPK1, HGF, C2orf68, CYP2B6, SH3TC2, FEZF2, ANGPTL3, PRKN, TNFSF15, RAD21L1, ST3GAL6, TIMP3, YTHDC2, HOXA2, TBR1, DHX15, CYP3A43, CYP4A11, HBE1, TBCA, ARHGEF26, SLCO2B1,
NR1I3, PRG4, SCARF1, GLRA3, UTP18, PIP4K2A, ASH1L, HAS2, SLC11A2, ELOB, SLC7A2, YME1L1, APC, CHRM3, TTC28, SLC35B1, RPS25, CRISP3, CYFIP1, KERA, IFNA7, LPA, KIF13B, MLH1, MRPS30,
MSRA, WAC, H2BC5, PURG, ANAPC13, POGK, LRPAP1, TM4SF1, CTPS1, ARHGAP24, ART4, TAC3, MCFD2, ERC1, ESRRG, NTNG1, MAPRE1, GLYAT, NOX3, DNASE2B, ADAMTS20, IL1RAPL1, LINC00574, GJC2, ME1,
CCDC198, TMEM109, HSP90AB1, BHMT2, CYP2C19, SLC13A3, TAT, OLR1, ST8SIA3, CYTL1, AVIL, PUM3, PLS3, CSNK1G1, CCDC144A, PEX5L, MCF2L2, PAM, G6PC1, ACOXL, HTATSF1, KRT38, EHHADH, SKAP1, GTPBP4,
OLFML3, PRDX4, CYP2C9, EMC7, LPAR4, GNAT3, TNNI3K, BTF3, CRISP2, NEMF, MOBP, EHBP1, IPO5, CORO2B, LUC7L3, DDX46, ARHGEF12, KDM8, RASA1, FGF14, HNRNPA3P1, SOCS6, RAVER2, QPCTL, ALDH7A1,
F13B, RGS5, TMED7, DKC1, USH2A, APOOL, ERBIN, HADHB, PROZ, ALG8, CPEB3, ABCA8, ABCE1, CFL1, SNHG3, CSNK1G3, TNS1, XRCC6, PPEF2, PAPPA2, HSD17B6, IKZF3, PDIA6, SHANK2, MTMR7,
ZNF780B, TMOD2, FOLR1, THNSL2, ITIH4, DCTN6, ATP5F1A, ATG10, UBA5, SCRN3, PPBPP2, TRPV5, SLCO1B1, NFASC, NPHS2, DESI1, LMO2, MRPL3, ELOVL5, A4GNT, TRAF5, RPL7A, CLIP1, OLAH, SERPINA4,
HAO1, DDX21, CST2, MYH11, LAMC1, DHX9, CADPS, OR10H2, RARS1, MSL3, ADCY10, RSF1, JAKMIP2, SOX10, MORC1, CYP1A2, PSMA3, MASP2, AZGP1P1, TAS2R16, TASL, SERPING1, CPM, USP34, HNRNPR,
ME3, MYO7B, HMBOX1, TNS3, RPL8, TNFRSF17, ABCA6, RPL23AP32, SERPINI1, ZNF80, UFC1, MSN, YBX1, PDK1, RSRC2, TOX, RPS27L, ARID3A, PABPC3, SYCE1L, GPR20, MRPL33, B3GAT1, DRICH1, XIAP,
DYNC1I2, YWHAH, BPESC1, APLNR, KCNJ1, CSE1L, MIA2, PDE6H, SRPRA, RPL23A, IQGAP1, NUDT21, SCRG1, KCNH6, SLC22A13, KBTBD11, NACA, CLCA3P, SLC43A3, MTREX, MATR3, SEC23B, AKTIP, LPAL2, PHF24,
MBTPS1, HTR2C, UMOD, SLC16A4, CYP39A1, LPAR3, SMG8, NPR3, GHITM, AKR1D1, AFAP1, C9, FAM131B, SCRN1, AP3B1, VGLL3, DOK5

Gene list: BRD-K48999921
